# AD-91-FB70_0.1uM

Organism: Homo sapiens
Source: Harmonizome dataset NIBR DRUG-seq U2OS MoA Box Gene Expression Profiles
Set type: drug perturbation
Association: gene-drug perturbation associations by differential expression of gene following drug perturbation
Measurement: gene expression by RNA-seq

Dose=0.1uM, LPA2 antagonist 1, Lysophosphatidate-2 receptor antagonist targeting LPAR2 (Novartis, 24882686)

Increased expression (4):
GNAS RPS4X RPL41 RPL15

Link: https://pubchem.ncbi.nlm.nih.gov/compound/24882686
